Gene set: ZFAND2A
Species: Homo sapiens
Database: Harmonizome dataset LINCS L1000 CMAP CRISPR Knockout Consensus Signatures
Description: zinc finger, AN1-type domain 2A.  (NCBI Entrez Gene Database, 90637)
Link: https://ncbi.nlm.nih.gov/gene/90637
Set type: gene perturbation
Association: gene-gene associations by differential expression of gene A following perturbation of gene B
Measurement: gene expression by L1000 assay

Increased expression (250):
CA2, PUF60, JMJD6, MX1, IFI27, TGFBR2, UGT2B28, KRT14, OXTR, TATDN2, MAP7, TNFAIP3, IFI44L, HBD, BBOX1, BST2, ARG1, RNF167, GPM6B, BHLHE41, BTG3, KLF6, RBM34, CHI3L1, IFIT1,
CRK, TUBB2B, RGCC, NRCAM, GAL, ISG15, IL1B, SIRT3, ELANE, MCL1, RIGI, CLC, SYNGR3, ACAT2, CLU, GOLT1B, BRD4, MT1X, LYPD1, IRF7, GGH, SLC7A11, CXCL8, ITM2C, PRDX2,
WIPI1, ELL2, IRF9, SST, HMGCS2, IFI44, KRT1, AHSP, SLC4A1, STC2, LTF, HMOX1, STAT1, STK17A, ABCB1, VCAM1, GAB2, SPOCK2, NDRG1, HSPA1A, TRIB3, HSPA2, LORICRIN, MAP4K4, TGFBI,
CXCL10, HERC6, IFRD1, MMD, RGS16, ZMAT3, AUTS2, RSL1D1, ITGA6, L1CAM, PLIN2, DDX11, STIP1, IFI6, ALOX5AP, NR4A2, EPHB2, IFNGR1, CTSS, ADAT1, BCAT1, MT1F, SERINC1, QPRT, SPON1,
SCG5, CDKN1A, HSPA4L, GPX7, CH25H, TLE4, DNAJC12, AREG, ZFP36L2, NPTX2, IFIT3, ATF3, MAP1LC3B, SP110, SLC52A2, H1-0, ALAS2, PEA15, USP7, RCAN1, STK10, NFIC, ING2, TSC22D1, TNIP1,
EIF4EBP1, SLC30A1, G0S2, PDE4B, FHL2, ASAP1, TUBB2A, XAF1, ABCB4, SERPINE2, SLC2A1, CALML5, KLF7, CGA, RET, SCGB1D2, PER1, STMN2, PPP1R15A, GATM, SRGN, CXCL6, DSC1, IVNS1ABP, HLA-C,
CXCL5, PTGER4, DDX60, GCH1, EEF1A2, PDZK1IP1, C8orf33, EMC3, TRAF1, RHOF, RRAGC, GAREM1, SP100, SCGB2A2, GRAMD2B, DNAJB2, PMAIP1, RTN2, ZNF394, NID1, DSG1, STX1A, DNAJC1, ZNF586, KLF13,
HSPA9, COL18A1, AZIN1, OPRPN, SCRIB, CDIPT, MCOLN1, ANXA3, GNA13, HSPA5, RUNX3, GLOD4, KYNU, KLK7, NGLY1, SOD2, IFRD2, RBM38, OSBPL10, SS18, FXYD5, ATP6V1C1, DUSP2, MT1HL1, NFKBIA,
LAPTM4B, AQP1, HECA, DDX10, SLC12A2, TAP1, MMP10, CTTN, HBP1, MVP, PRSS8, CDR2L, CXADR, UBXN7, AQP3, BFAR, ZC3H12A, RABEP1, LAMP1, CXCR4, ATG101, PRG2, PAEP, CA12, YIPF5,
MGLL, DOCK10, CX3CL1, YPEL5, PRTN3, MMP2, GREM1, RASGRP2, DLK1, AMPD3, PDZD2, TUBA4A, ISG20, LY6E, CDH2, KRT81, DNAJA1, ETFB, FGF2, ZNF281, TMEM45A, PON3, GLRX, GSDMD, KIF3B

Decreased expression (250):
CHP1, TIMM22, KRT19, CYP1B1, MAOA, AGR2, DKK1, SERPINF1, FXYD3, CTSH, SCD, MGP, DAPK1, ASPN, EPCAM, PLS3, TMC5, RAB25, PRKAR2B, GABRP, PLN, ACTA2, ZDHHC6, SFTPA2, ADH1B,
HS3ST1, HMGB3, ADIRF, POSTN, GPNMB, TSPAN8, CHRDL1, ID1, ADAM9, GALNT12, ACSL5, SERPINA1, SPINT2, SCN3A, MLPH, STK26, CTNND1, RAMP1, PPARG, PGAM1, ABHD2, DMBT1, RGS4, FASN, AKR7A2,
LUM, GPRASP1, SKP2, EFEMP1, CEP55, GPRC5A, PEG3, SPOCK1, ARHGAP6, NPY1R, STK39, CES1, MYBPC1, NFAT5, CBX6, CNTN1, HOPX, MEF2C, ACTG2, ALDH3A2, COLEC12, FAM3C, PTGIS, ECM2, ZNF106,
NUTF2, GAPDH, KCNS3, MSMB, ABCD3, PTK2, VCAN, LGALS13, STEAP1, OSR2, SFTPB, ALOX5, CALB2, COL1A2, MUC4, PPP1R1A, AOC3, FST, CAV1, ATP2A2, ENC1, COL5A2, BPIFA1, PRDX4, PDZRN3,
IPO5, HNMT, PDS5B, MYL2, NUPR1, C14orf132, SELENOW, SUN1, CDH1, EPS8, PDLIM5, CHN2, NDP, MAPK13, DPYD, PLCH1, CILP, LDB2, IGFBP1, RARRES1, NPY, MMP7, MRPS16, ALDH1A3, CSTA,
PGC, SVIL, VEGFA, CDC20, GINS1, TRPM4, THBS1, PER2, GNG10, MARCO, PLA2G2A, DLG3, ESRP2, ADGRF5, MICAL2, GRHL2, C2CD5, ERLIN1, ACACA, PPP3CB, TIMP1, CMAHP, APLP2, CDC25B, MYOC,
RPS6KA5, TEAD1, PMS1, COL3A1, SLC15A2, EIF3L, AP3M2, TMEM158, ENTPD3, CCL18, PCP4, ARGLU1, IDO1, SLC6A14, VPS13A, KIF20A, GABBR1, JAG1, MB, BCHE, PCOLCE2, REG1A, TSPAN1, MTARC1, TSPAN4,
ADIPOQ, PLAAT3, SMS, GAS7, FBLN1, CCL19, KPNA3, CEACAM6, MYO5C, RIN2, CST3, ZNF518A, NPM3, TBL1X, VTCN1, WIF1, GSPT2, ARMCX1, DNAJC9, SLC26A2, ATP8A1, NTS, MS4A6A, TSPAN14, TGM2,
KLK2, VSNL1, MACROH2A1, GMDS, COL21A1, CLEC7A, DPYSL2, RTN3, ST18, GALNT7, ZNF124, TMEM14B, TFF3, TMEM168, ALDH1A2, EMP3, MYH2, COA1, H2AC25, CD52, DIP2C, PLA2G7, ABCA1, CALHM2, TJP2,
FADS1, ZNF532, PLOD2, SIDT2, BAG2, ZFPM2, CCNA2, HMGB2, PROM1, AKR1C3, METTL5, NOP53, PRDX3, CTNNB1, DICER1, SSR3, CTNNAL1, MYH11, AKAP1, MYOT, VDAC3, APOBEC3G, DEK, UBL3, HELLS
